BRD-K99818283_PIK-90_SNGM_6.0_h_10.0_um
Homo sapiens, Harmonizome dataset LINCS L1000 CMAP Signatures of Differentially Expressed Genes for Small Molecules

Set type: small molecule perturbation
Association: gene-small molecule associations by differential expression of gene following small molecule perturbation
Measurement: gene expression by L1000 assay

Increased expression (55):
- 1060P11.3
- ACTG2 (actin gamma 2, smooth muscle)
- AMIGO2 (adhesion molecule with Ig like domain 2)
- ARHGEF12 (Rho guanine nucleotide exchange factor 12)
- CAMK2N1 (calcium/calmodulin dependent protein kinase II inhibitor 1)
- CD44 (CD44 molecule (IN blood group))
- CD55 (CD55 molecule (Cromer blood group))
- CDK19 (cyclin dependent kinase 19)
- CFD (complement factor D)
- CHN2 (chimerin 2)
- CNPY3 (canopy FGF signaling regulator 3)
- COL5A2 (collagen type V alpha 2 chain)
- CRABP2 (cellular retinoic acid binding protein 2)
- DDAH2 (DDAH family member 2, ADMA-independent)
- DIPK1A (divergent protein kinase domain 1A)
- DST (dystonin)
- FAXDC2 (fatty acid hydroxylase domain containing 2)
- FEZ1 (fasciculation and elongation protein zeta 1)
- FGFR2 (fibroblast growth factor receptor 2)
- FGFR3 (fibroblast growth factor receptor 3)
- FNBP1 (formin binding protein 1)
- HBB (hemoglobin subunit beta)
- HBP1 (HMG-box transcription factor 1)
- IDH2 (isocitrate dehydrogenase (NADP(+)) 2)
- KLF9 (KLF transcription factor 9)
- LEF1 (lymphoid enhancer binding factor 1)
- MAGEA3 (MAGE family member A3)
- MAGEA6 (MAGE family member A6)
- MAN1A1 (mannosidase alpha class 1A member 1)
- MAPKAPK5 (MAPK activated protein kinase 5)
- MBNL2 (muscleblind like splicing regulator 2)
- MEIS2 (Meis homeobox 2)
- MUC1 (mucin 1, cell surface associated)
- MXRA5 (matrix remodeling associated 5)
- NT5E (5'-nucleotidase ecto)
- PAPSS2 (3'-phosphoadenosine 5'-phosphosulfate synthase 2)
- PCGF3 (polycomb group ring finger 3)
- PDCD4 (programmed cell death 4)
- PDE8A (phosphodiesterase 8A)
- PDGFC (platelet derived growth factor C)
- PTGER4 (prostaglandin E receptor 4)
- PYCARD (PYD and CARD domain containing)
- RGCC (regulator of cell cycle)
- RHOBTB3 (Rho related BTB domain containing 3)
- RNASE1 (ribonuclease A family member 1, pancreatic)
- SERINC5 (serine incorporator 5)
- SOX4 (SRY-box transcription factor 4)
- SPON2 (spondin 2)
- SRGN (serglycin)
- TBXA2R (thromboxane A2 receptor)
- THBS2 (thrombospondin 2)
- TNFSF10 (TNF superfamily member 10)
- TRIM2 (tripartite motif containing 2)
- WNT5A (Wnt family member 5A)
- XIST (X inactive specific transcript)

Decreased expression (82):
SLC7A1, UBE2S, MFAP5, CXCL13, NUP98, PROM1, MCM10, ITGB1BP1, FABP5, IFRD2, CYCS, ATP6V0E1, ATP6V0E2, POLG2, NOLC1, MTCL1, SEH1L, HK2, KRT10, DPH2, IGHM, STK39, TEX10, ACOT7, PRMT1,
TXNL4A, CDC6, MRPL12, PUF60, GPX3, NOC3L, NTS, CCDC86, TFF3, CYB5A, ALDH1A1, TFAM, CCND1, PHGDH, FAM216A, G0S2, GPX1, RPS6KA1, TIMM13, STIP1, PPIF, PTX3, AKAP12, FKBP11, GLS,
SNRPD1, EIF5A, PLOD2, HSPH1, BOP1, TNFAIP8, PDZK1, ACLY, PDIA6, RAB11FIP2, CXCL1, SACS, ANXA3, SCG5, PFKP, PSPH, NME1, CLU, CYFIP2, CXCL5, CDC25A, UBE3C, LRRC59, ODC1, HERPUD1,
WDR43, TOMM34, CXCL6, SRM, SLC39A14, RGS4, MGAM
